Gene list: Rna-Seq Abce1-Knockout Cells GSE144164 1
Species: Homo sapiens
Database: Enrichr library RNAseq Automatic GEO Signatures Human
Study: GSE144164
Set type: genes differentially expressed between conditions of a GEO RNA-seq study

Up-regulated or higher (250):
AC004381.6, AC074141.1, ADGRE2, AEN, AFTPH, AJUBA, ALG5, ALKBH8, AMMECR1L, AMOTL2, ANAPC1, ANKRD33B, AP3S2, APOLD1, ARHGAP5, ARRDC3, ARRDC4, ATAD1, ATF3, ATF4, ATF5, ATP6V0B, AUP1, AXL, B3GALNT1,
BCAR3, BCL9L, BCLAF1, BIRC2, BMI1, BRD2, BTN2A1, C11orf24, C1orf116, C8orf33, CACHD1, CAP2, CASP8, CCDC68, CCN1, CDK6, CDKN2AIP, CENPL, CHD2, CHPT1, CHST3, CKS2, CLCF1, CLK1, CLK4,
CNST, COL12A1, COX19, CREBBP, CRIM1, CRY1, CTAGE8, CTD-2026D20.3, CWF19L2, DCUN1D2, DHX35, DKK1, DNAJC1, DNAJC2, DPAGT1, DR1, DSC3, DUSP12, DUSP16, DYRK1A, ECT2, EIF1B, EIF3J, EIF4A2, EIF5,
ELOVL7, EMC3, EMC7, EP300, EPC1, EPHA2, ERBIN, F3, FAM133B, FEM1B, FOXD1, FOXJ2, GADD45B, GALNT5, GEM, GLIS3, GLS, GPATCH4, GPN2, GPR158, HACL1, HAUS2, HBB, HCFC1, HIVEP2,
HNRNPDL, HRH1, HUS1, IFRD1, IRS2, ITPRIPL2, JUN, KANSL1, KANSL2, KAT6A, KHDC4, KHDRBS3, KIF5B, KLF10, KRT10-AS1, KRT80, LAMB3, LATS1, LATS2, LBH, LETM2, LIMA1, LTN1, LTO1, M6PR,
MAML1, MAP2K3, MBD1, MCPH1, MED13, MLH1, MOSPD1, NCEH1, NLE1, NPC1, NR3C1, NR4A1, NR4A3, NRG1, NT5E, OCLN, ODR4, PALM2AKAP2, PARP12, PCGF6, PCM1, PIGW, PLAU, PLK2, PMAIP1,
POGK, POGLUT2, POLR3C, PPP1R10, PPP1R15A, PPP4R3A, PPP4R3B, PPTC7, PRDM4, PTBP2, PUM3, PVR, R3HCC1L, RASSF1, RBM39, RCAN1, RCE1, RCOR3, RHOB, RIOK3, RND3, RNF14, RNF6, RP11-468E2.2, RP9P,
RRP12, SAMD4A, SBDS, SBDSP1, SCHIP1, SEC61A2, SEMA7A, SF3B3, SHOC2, SLC16A14, SLC1A3, SLC23A2, SLC25A38, SLC7A6OS, SMAP1, SMC3, SMG9, SNRPA1, SOCS6, STAG1, STX1A, SYDE2, SYS1, SYTL3, TAF3,
TAF7, TASOR2, TFPT, THAP1, THBS1, TIMM17B, TJP1, TMEM184A, TMEM87A, TMX2, TNFRSF12A, TNRC6C, TRIP11, TRMT1, TSC22D2, TSSC4, TWNK, TXNL4B, TYW5, UPP1, USP1, USP47, UTP14A, WAC, YDJC,
YRDC, ZBTB21, ZBTB38, ZC3H12C, ZCCHC8, ZHX2, ZNF134, ZNF146, ZNF165, ZNF227, ZNF239, ZNF274, ZNF304, ZNF329, ZNF410, ZNF468, ZNF544, ZNF562, ZNF614, ZNF75A, ZNF770, ZNF800, ZNHIT6, ZRANB1, ZSCAN12

Down-regulated or lower (250):
ABCE1, ABHD10, ABLIM3, ABRAXAS1, ACACA, ACAD9, ACADM, ACAT2, ACLY, ACOT7, ACSL5, ADAM19, ADAM22, ADD3, ADIRF, AGBL5, AGL, AHCYL1, AIF1L, ALDH5A1, ALDH6A1, ALDOA, ALDOC, AMN1, ANKMY2,
APEH, ARGLU1, ARHGAP18, ARHGEF9, ARID5B, ARPC1B, ASIC1, ASNS, ATF6B, ATP5F1A, ATP5MC2, ATP5PD, ATP6V0A1, BCKDK, BDH1, BNIP3L, C1RL, C6orf62, CACNA2D2, CALCOCO2, CALM3, CAT, CCNG2, CES2, CHCHD10,
CMBL, COPB2, CPS1, CTTN, CYB5B, DDIT4, DENND5B, DHCR24, DHCR7, DHFR, DNASE2, DPY19L1, DPYSL2, DUSP6, EEF1A1, EEF1A1P5, EEF1A1P6, EEF1A2, EFCAB14, EID1, ENO2, EPHX2, ERGIC1, ESRP1, ETV5,
FDFT1, FDPS, FHL1, FLOT1, FSCN1, G6PD, GALNT11, GLG1, GMCL1, GNAI2, GNS, GRSF1, GSR, GSTK1, GTF2IP4, GYS1, H2AC19, HCFC1R1, HDAC1, HEATR5A, HMGB1, HMGCS1, HNRNPA3, HPRT1, HSPA1B,
HSPB1, IDH1, IDI1, IFITM2, IFT25, IGF2BP3, INSIG1, IVNS1ABP, KANK2, KIAA1191, LAMB1, LANCL1, LEPR, LGALS1, LHPP, LRRCC1, LSS, LTA4H, LYRM1, MAGED1, MAOB, MAP4, MAPK3, MARCKSL1, MBTPS1,
MFGE8, MRPS21, MSRB1, MYL9, NCAPD3, NDRG1, NOP9, NPC2, NR2F1, NT5DC1, OAT, OGDHL, PABIR2, PAPSS1, PCLAF, PCNX1, PCSK9, PDLIM5, PEG10, PEX11B, PFN1, PFN2, PGAM1, PGD, PHGDH,
PLCB3, PLD3, PLEKHA4, PLEKHB1, PLEKHB2, PLOD1, PNRC1, PPFIA4, PPIP5K1, PPP3CA, PRAME, PRDX1, PRDX5, PSAT1, PSME1, PTMAP5, PTMS, QARS, RAB26, RAB5B, RBBP4, RBBP7, RBL2, RBM12, RBM3,
RFC5, RFX5, RIMS3, RMDN1, RPL27A, RPL3, RPL31, RPS11, RPS14, RPS15, RPS16, RPS21, RPS23, RPS27, RPS3A, RRAGA, SAT1, SCAMP5, SCARB1, SCD, SDCBP, SEC22B, SEPTIN11, SERGEF, SERPINB9,
SESN3, SH3BGRL, SIAE, SKAP2, SLC25A1, SLC25A10, SLC25A11, SLC7A11, SMARCC2, SMIM3, SNRPD2, SNX1, SORD, SOX4, SOX9, SPRY4, SREBF2, ST13, STARD4, STMN1, STMN3, SUDS3, SULT1A1, SYTL2, TBC1D16,
TBCD, TCF7L2, TK1, TKT, TMEM67, TMSB4X, TNIK, TPP1, TRIOBP, TSPYL1, TUBA1A, TUBB, TUBB4A, UBAC1, UBE2H, UCP2, UNC13A, UNG, UQCRC2, VASH1, VSNL1, WDTC1, ZFC3H1, ZFYVE16, ZNF207
